CPC009 A549 6H-betamethasone-10.0
Homo sapiens, Enrichr library LINCS L1000 Chem Pert

Set type: genes differentially expressed after treatment with a drug or compound
Resource: https://clue.io/

Up-regulated or higher (48):
- CYTH1 (cytohesin 1)
- LGI1 (leucine rich glioma inactivated 1)
- ITGA2 (integrin subunit alpha 2)
- ABCD3 (ATP binding cassette subfamily D member 3)
- LAP3 (leucine aminopeptidase 3)
- AOX1 (aldehyde oxidase 1)
- MYBL2 (MYB proto-oncogene like 2)
- ARFIP1 (ARF interacting protein 1)
- LIMK2 (LIM domain kinase 2)
- IL16 (interleukin 16)
- PRCP (prolylcarboxypeptidase)
- GPX3 (glutathione peroxidase 3)
- AFF1 (ALF transcription elongation factor 1)
- C11orf71 (chromosome 11 open reading frame 71)
- DBP (D-box binding PAR bZIP transcription factor)
- EHD2 (EH domain containing 2)
- APOBEC3A (apolipoprotein B mRNA editing enzyme catalytic subunit 3A)
- TIPARP (TCDD inducible poly(ADP-ribose) polymerase)
- GBE1 (1,4-alpha-glucan branching enzyme 1)
- TRIM13 (tripartite motif containing 13)
- AURKA (aurora kinase A)
- C6orf120 (chromosome 6 open reading frame 120)
- NTRK2 (neurotrophic receptor tyrosine kinase 2)
- ERG (ETS transcription factor ERG)
- BTF3P11 (basic transcription factor 3 pseudogene 11)
- ARID5B (AT-rich interaction domain 5B)
- CCDC59 (coiled-coil domain containing 59)
- IKZF1 (IKAROS family zinc finger 1)
- ADH5 (alcohol dehydrogenase 5 (class III), chi polypeptide)
- CENPS (centromere protein S)
- NPHP4 (nephrocystin 4)
- ATP9A (ATPase phospholipid transporting 9A)
- ARSL (arylsulfatase L)
- SMYD3 (SET and MYND domain containing 3)
- KDR (kinase insert domain receptor)
- CCNB2 (cyclin B2)
- SHTN1 (shootin 1)
- CCDC144A (coiled-coil domain containing 144A)
- CASP6 (caspase 6)
- FRMPD1 (FERM and PDZ domain containing 1)
- TERF2IP (TERF2 interacting protein)
- PLS1 (plastin 1)
- FRZB (frizzled related protein)
- SLC5A6 (solute carrier family 5 member 6)
- ZNF586 (zinc finger protein 586)
- BTBD2 (BTB domain containing 2)
- CYP1A2 (cytochrome P450 family 1 subfamily A member 2)
- APOBEC3B (apolipoprotein B mRNA editing enzyme catalytic subunit 3B)

Down-regulated or lower (39):
SYK, FAM149B1, ATP2B3, CPS1, EHD1, AKT1, GNA11, RAC2, ARMC9, SH3BP5, CCNC, CHD5, BBX, ACSF2, GTF2E2, BRD3OS, MMP2, CDHR1, XBP1, IFNA2, NPR2, CARMIL1, PTK2B, INF2, ABCA5,
CLDN7, CDKN2D, ATXN7L1, ERLIN1, AQP1, FDFT1, CAP2, CD8B, CHML, WWC2, GOLGA2, PROS1, GYS1, ABCA6
